Organism: Homo sapiens
Source: Harmonizome dataset LINCS L1000 CMAP Chemical Perturbation Consensus Signatures
Set type: small molecule perturbation
Association: gene-small molecule associations by differential expression of gene following small molecule perturbation
Measurement: gene expression by L1000 assay

Increased expression (3):
PLSCR1, DFFB, ZNF586

Gene list: Val-Val-Val
